GSE125856 NoCAD-vs-CAD Lean Hs Adipose
Homo sapiens, Enrichr library Diabetes Perturbations GEO 2022

Study: GSE125856
Set type: genes differentially expressed in disease samples or models against controls
Resource: https://appyters.maayanlab.cloud/#/Gene_Expression_T2D_Signatures

Up-regulated or higher (170):
ACTN2, ADCY8, ADGRF4, ADGRG7, ALAS2, ALOX15, ALX1, ANKRD2, ASIC2, ATP4B, B4GALNT4, BNC1, BTBD16, CA3, CA9, CCL13, CCL24, CCNO, CDSN, CER1, COL14A1, COL4A6, CORO7-PAM16, CPNE4, CRISP3,
CTXN1, CYS1, DACT2, DEFA1B, DES, DKK3, DSCAM, ELANE, EPHA5, ERBB4, FAIM2, FAM133A, FAM151A, FAM43B, FGF16, FGFBP1, FLG, FLNC, FN1, FNDC1, FOXD3, FOXD4L6, FRG2B, FSHR, FXYD6-FXYD2,
GABRB1, GAL3ST2, GATA4, GATA5, GOLGA8O, GOLGA8T, GPC5, GRIA2, GRID2, GRIN2A, GSTT2B, GTF2A1L, HBA1, HBA2, HBB, HBD, HHATL, HLA-DRB4, HMX1, HSD17B6, HSFX2, HTR1B, IGSF3, INSM1, ITIH3,
ITLN1, KCNA5, KCNB2, KCNT2, KLF1, KLHDC8A, KLK8, KRT19, KRT7, LAMP5, LRP2, LRRC15, LTBP1, MAG, MAPK15, MMP8, MPO, MYBPH, MYO3A, MYOCD, NCS1, NKX3-2, NMU, NPPC, NTS,
NXPH2, OGDHL, OR2H2, OR51B5, OR51B6, OR51I1, OTOG, PAX8, PCSK1N, PDZRN4, PGAM2, PHLDA2, PHYHIP, PI16, PPFIA4, PPP4R4, PRG2, PRG3, PRG4, PRTN3, PWP2, PXDNL, QRFPR, RAMP1, REEP1,
RGPD2, RHAG, RIMBP3, RIMBP3B, RNASE3, RSPO2, RYR2, SCG2, SCG5, SEL1L2, SGCA, SIRAL2, SLC27A2, SLC28A3, SLC6A3, SLN, SLPI, SNX31, SPEG, SPRR2F, SPSB4, SYT4, TAS2R8, TAS2R9, TBC1D3C,
TBC1D3D, TBC1D3H, TBX20, TCEAL5, TMEM151A, TMEM191B, TMEM229A, TMEM265, TP53TG3D, TPSD1, TRIM10, TRIM6-TRIM34, TVP23C-CDRT4, UGT2B4, USH1C, VAT1L, WFDC2, WIF1, ZFP57, ZNF98

Down-regulated or lower (126):
- SAA1 (serum amyloid A1)
- STC2 (stanniocalcin 2)
- CEACAM4 (CEA cell adhesion molecule 4)
- FLT3 (fms related receptor tyrosine kinase 3)
- SAA2-SAA4 (SAA2-SAA4 readthrough)
- FCN3 (ficolin 3)
- CSNK1A1L (casein kinase 1 alpha 1 like)
- ELAVL4 (ELAV like RNA binding protein 4)
- ZIC5 (Zic family zinc finger 5)
- HORMAD2 (HORMA domain containing 2)
- MUC3A (mucin 3A, cell surface associated)
- FCGR3B (Fc gamma receptor IIIb)
- URAD (ureidoimidazoline (2-oxo-4-hydroxy-4-carboxy-5-) decarboxylase)
- ORM1 (orosomucoid 1)
- CREB3L3 (cAMP responsive element binding protein 3 like 3)
- HPCAL4 (hippocalcin like 4)
- ACE2 (angiotensin converting enzyme 2)
- SERPINA1 (serpin family A member 1)
- GSTM1 (glutathione S-transferase mu 1)
- RBM46 (RNA binding motif protein 46)
- OSM (oncostatin M)
- CSF3R (colony stimulating factor 3 receptor)
- TNFSF12-TNFSF13 (TNFSF12-TNFSF13 readthrough)
- HLA-DQB1 (major histocompatibility complex, class II, DQ beta 1)
- APOBEC3A (apolipoprotein B mRNA editing enzyme catalytic subunit 3A)
- HLA-DRB5 (major histocompatibility complex, class II, DR beta 5)
- GPR152 (G protein-coupled receptor 152)
- PROKR1 (prokineticin receptor 1)
- CTAGE9 (CTAGE family member 9)
- SLC12A1 (solute carrier family 12 member 1)
- FPR1 (formyl peptide receptor 1)
- CCL3L3 (C-C motif chemokine ligand 3 like 3)
- APOLD1 (apolipoprotein L domain containing 1)
- USP17L20 (ubiquitin specific peptidase 17 like family member 20)
- DLK1 (delta like non-canonical Notch ligand 1)
- RUMY3 (RUMY family member 3)
- PANX2 (pannexin 2)
- CXCR1 (C-X-C motif chemokine receptor 1)
- GPR42 (G protein-coupled receptor 42)
- ADGRE3 (adhesion G protein-coupled receptor E3)
- TNFRSF10C (TNF receptor superfamily member 10c)
- S100A8 (S100 calcium binding protein A8)
- BANK1 (B cell scaffold protein with ankyrin repeats 1)
- SKOR2 (SKI family transcriptional corepressor 2)
- C4B (complement C4B (Chido/Rodgers blood group))
- PRSS1 (serine protease 1)
- MMP25 (matrix metallopeptidase 25)
- TEX101 (testis expressed 101)
- SCGN (secretagogin, EF-hand calcium binding protein)
- TG (thyroglobulin)
- FEZF1 (FEZ family zinc finger 1)
- MMP3 (matrix metallopeptidase 3)
- CYP2A6 (cytochrome P450 family 2 subfamily A member 6)
- CCL3 (C-C motif chemokine ligand 3)
- PKD2L1 (polycystin 2 like 1, transient receptor potential cation channel)
- HLA-DQA2 (major histocompatibility complex, class II, DQ alpha 2)
- FKBP5 (FKBP prolyl isomerase 5)
- TREML4 (triggering receptor expressed on myeloid cells like 4)
- MGAM2 (maltase-glucoamylase 2 (putative))
- CSN1S1 (casein alpha s1)
- BCL2A1 (BCL2 related protein A1)
- SPDYE2 (speedy/RINGO cell cycle regulator family member E2)
- PI3 (peptidase inhibitor 3)
- SIGLEC12 (sialic acid binding Ig like lectin 12)
- HKDC1 (hexokinase domain containing 1)
- NXPH4 (neurexophilin 4)
- MNDA (myeloid cell nuclear differentiation antigen)
- CXCR2 (C-X-C motif chemokine receptor 2)
- FUT7 (fucosyltransferase 7)
- SLC9A2 (solute carrier family 9 member A2)
- SCEL (sciellin)
- VNN2 (vanin 2)
- KRT14 (keratin 14)
- DCAF8L2 (DDB1 and CUL4 associated factor 8 like 2)
- MGAM (maltase-glucoamylase)
- HLA-DRB3 (major histocompatibility complex, class II, DR beta 3)
- NQO1 (NAD(P)H quinone dehydrogenase 1)
- FCGR1A (Fc gamma receptor Ia)
- SLX1B (structure-specific endonuclease subunit SLX1B)
- CFAP45 (cilia and flagella associated protein 45)
- TGM3 (transglutaminase 3)
- OR52N5 (olfactory receptor family 52 subfamily N member 5)
- ASCL1 (achaete-scute family bHLH transcription factor 1)
- SAA4 (serum amyloid A4, constitutive)
- PROK2 (prokineticin 2)
- SELL (selectin L)
- JAML (junction adhesion molecule like)
- TBL1Y (transducin beta like 1 Y-linked)
- TCP11X2 (t-complex 11 family, X-linked 2)
- ZNF804A (zinc finger protein 804A)
- TNMD (tenomodulin)
- DNAH8 (dynein axonemal heavy chain 8)
- CHIA (chitinase acidic)
- FPR2 (formyl peptide receptor 2)
- AREG (amphiregulin)
- NR4A3 (nuclear receptor subfamily 4 group A member 3)
- DPEP1 (dipeptidase 1)
- GPR15 (G protein-coupled receptor 15)
- KRT23 (keratin 23)
- NUP210L (nucleoporin 210 like)
- URGCP-MRPS24 (URGCP-MRPS24 readthrough)
- PPIAL4E (peptidylprolyl isomerase A like 4E)
- DEFB132 (defensin beta 132)
- F8A3 (coagulation factor VIII associated 3)
- LIPN (lipase family member N)
- TBC1D3K (TBC1 domain family member 3K)
- FOXD4L3 (forkhead box D4 like 3)
- SPAG11B (sperm associated antigen 11B)
- CPA6 (carboxypeptidase A6)
- KRT16 (keratin 16)
- HSD17B13 (hydroxysteroid 17-beta dehydrogenase 13)
- CCL4L2 (C-C motif chemokine ligand 4 like 2)
- GLT1D1 (glycosyltransferase 1 domain containing 1)
- HSPA6 (heat shock protein family A (Hsp70) member 6)
- S100A9 (S100 calcium binding protein A9)
- LRRC37A (leucine rich repeat containing 37A)
- SAA2 (serum amyloid A2)
- UGT2B17 (UDP glucuronosyltransferase family 2 member B17)
- SEMA4A (semaphorin 4A)
- CYP1A1 (cytochrome P450 family 1 subfamily A member 1)
- IL1R2 (interleukin 1 receptor type 2)
- LYPD6B (LY6/PLAUR domain containing 6B)
- RNF175 (ring finger protein 175)
- TDRD15 (tudor domain containing 15)
- TREM1 (triggering receptor expressed on myeloid cells 1)
- IL6 (interleukin 6)
